# YWHAG

Organism: Homo sapiens
Source: CM4AI KOLF21J CRISPRi Gene Perturbation Atlas, Harmonizome

Up-regulated genes (233):
ABHD14A, ACAT2, ACKR3, ADH1A, AGAP1, AGR2, AGTR1, ALG10B, ALPK2, AMDHD1, ANKK1, ANKRD55, AOC3, APOC4, AQP1, B3GNT8, BIRC3, BLTP3A, BMP10, BRINP1, BROX, BSND, BTBD10, BTBD19, C16orf78,
C18orf63, C7, C8orf89, CACNA2D1, CALML6, CALN1, CAMK1G, CAMP, CARD14, CARD16, CBLIF, CCDC177, CCDC190, CCDC27, CCDC38, CCP110, CCT8, CD180, CD19, CD27, CD28, CD53, CD96, CDC14B, CDC26,
CFHR3, CHAD, CHST5, CHST6, CILP, CIMIP7, CIRSR, CLEC7A, CLIC5, CNTF, CPA2, CPA5, CRACDL, CRTAM, CSAG3, CST1, CST11, CYP2A6, CYP2C18, DCAF1, DHRS4, DIRAS2, DKK2, DMP1, DNAAF6,
DNAH14, DRD2, DUOX2, DUSP29, EGR2, EIF2A, EN1, ENTREP1, ESPNL, ETV7, EVI2A, EVPLL, FANCD2OS, FOXB2, FREM2, GAGE10, GAK, GALP, GC, GFI1B, GJA10, GJD2, GPR142, GPR21, GPRC5A,
GRIK2, GUCY1A1, GYPB, H4C12, HAPSTR2, HHEX, HSDL1, HSH2D, HSPB6, IBSP, IGF2BP1, IL36G, INSYN1, IRAG2, ISM2, ITK, ITPRID1, KASH5, KCND3, KCNJ15, KCNK9, KIAA1549L, KL, LIPH, LKAAEAR1,
LMOD2, LOC124900192, LOC124901449, LPA, LRP1, LRRC36, LRRC46, LRRK2, LTB4R2, LURAP1, LY6L, LYRM2, LZTS1, MAEL, MAP1LC3C, MBOAT4, METTL21C, MFAP4, MIA, MLANA, MMP12, MMP24OS, MRFAP1L1, MT1M, MUCL1,
MYMK, MYZAP, NAV3, NCOA3, NHLRC4, NHSL1, NPFFR2, NPNT, NRG3, NSG2, NUBP1, NXNL1, OASL, OC90, OLFM4, OPLAH, OR52A1, P2RX7, PCDHB12, PCDHGB7, PDE3B, PF4V1, PHAX, PNO1, PODN,
POTEF, PRIM1, PROZ, PRSS16, PRSS38, PTGER1, RD3, RFPL2, RGCC, RGPD8, RGSL1, RHCG, RRAD, RTP3, RUMY3, SAMHD1, SCFD1, SEC14L1, SEC24C, SEL1L2, SERPINB10, SH2D1A, SHANK2, SHCBP1L, SIGLEC15,
SLAMF1, SLC10A5, SLC22A11, SLC22A24, SLC23A2, SLC39A12, SLC5A11, SNCA, SNRNP35, STEAP1, STRC, SULT1A4, TBC1D3I, TGM7, THAP5, THEM5, TMEM151A, TMEM176A, TMEM214, TMEM235, TMEM275, TMX4, TYW3, USP13, USP26,
VAMP7, VASH2, WDR97, WFDC3, XCR1, ZEB2, ZFP30, ZSCAN5B
